Organism: Homo sapiens
Source: Harmonizome dataset LINCS L1000 CMAP CRISPR Knockout Consensus Signatures
Set type: gene perturbation
Association: gene-gene associations by differential expression of gene A following perturbation of gene B
Measurement: gene expression by L1000 assay

Increased expression (250):
SELENOP, PCP4, MAP7, SPRED2, DNAJA3, TNC, CXCL14, SSBP2, CPB1, CHN1, GRIA2, HS2ST1, COL15A1, GNAS, TSPAN7, OLFM1, ID1, HHEX, XPO7, ANPEP, SDC2, CD99, FGF13, CD36, CDCA4,
LGALS1, SPTSSA, MBOAT7, MAN2A1, PRKD3, SPARCL1, DCLK1, LUM, PDGFC, PRKAR2B, TMEM158, PEG3, CHGB, TFPI, TXLNA, SPINK2, GGH, OBSL1, LMO3, CLU, LSM5, ENPP2, PCSK1, NPY1R, IGFBP5,
LY6E, RTN2, DEFA5, PDGFD, TNS3, CPVL, PAFAH1B1, REEP1, FRZB, PMP22, PRDX2, APLP2, TBC1D9, CHN2, CCL19, PLIN2, P4HB, DACH1, NEFH, PHACTR2, HCRT, SLC5A6, PDK3, A2M, DMD,
NUSAP1, TGFBI, ADGRG2, TMEM14B, RPS4Y1, ESR1, CPE, RAPSN, PCCA, ELK3, CLIC2, TPH1, TSPAN12, COL4A5, OIP5, IARS2, SEPTIN10, MARCKSL1, CTSH, CEP15, DNMT3B, CD320, LMO2, SGK1, MYCN,
TGFBR3, F13A1, RGS5, PBX1, DKK4, VANGL1, HLA-C, EDNRB, CHI3L2, AGPAT5, CXCL9, DNASE1L3, FBXO21, FADS1, SNX13, SERPINI1, NID1, KANK2, SERPINF1, ABHD6, ANGPT1, IL13RA2, BEX1, CD302, SNAP25,
FABP1, SPARC, HLA-F, PDE8B, PDZRN3, CRIP2, CDC20, CDKN2C, CARTPT, BCAP31, SLC29A1, PLEK, LDOC1, KCNK3, DHRS11, CCL2, MAOA, NHS, AQP3, INPP5A, ITGB3BP, CLCA1, VCL, KLHL23, DLK1,
TENT5A, LIMS1, PLXNC1, PPA2, CHKB, USP34, EEF1A2, PDLIM3, MYBL1, HSPA4, CXCL12, TMEM43, ADAMDEC1, SLC38A1, H2AZ1, GABRE, SLC26A2, PRKACB, PLAT, SPRY1, CERK, PPP3CA, SLC24A3, ZNF512B, RDX,
PRC1, MAF, SERPINA6, C1orf115, CCL14, MPZL2, ITM2A, PDE10A, IGF2BP3, SCGB1D2, VIM, GRB7, TSPAN13, CKS1B, ACAP2, ACYP2, TIMP3, PSMD6, PIP4K2A, PLPP1, CADM1, FGFR3, SUMO3, CSK, NEMP1,
RRS1, DCPH1, L1CAM, MLLT10, ABCB1, PAXBP1, CAV1, ATP5ME, RHOBTB3, CRKL, KIF18B, SLC25A15, BST2, SUB1, KRT19, DPM3, PPP1CB, CPQ, RGS1, MAD2L1, EDN3, NPM3, FUBP1, DEK, MEIS1,
HADHA, UGP2, GNG11, NETO2, SHC1, MOCS2, BEX4, DEFA6, SEMA4C, DST, UGT2B17, FCGBP, EPS8, CD40, RALB, LMNB2, KCND3, TM2D1, TPD52L1, PTCH1, SSX2IP, CTSC, ANP32E, LSM6, MANSC1

Decreased expression (250):
LCN2, CHAC1, KLK10, KLK11, SLPI, CXCL8, AKAP12, TSPAN8, INHBA, GATA6, SFRP4, TCN1, SERPINB2, GPRC5A, BPGM, ALDH1A3, S100P, S100A12, GABRP, ADO, ELF3, EDN1, GSTP1, SULF1, GPX2,
LIF, MUC5B, SULT1C2, CCN2, GCNT3, CXCL1, PTHLH, ATP6V1D, HSPA2, MYRF, MUC5AC, ANXA3, CEBPD, SLC4A4, VNN1, NKG7, CST7, ANO1, VPREB1, BHLHE41, CXCL5, FIS1, PRTN3, IGLL1, PDZK1IP1,
ELANE, KLK13, KRT14, IL1RN, CCL20, AK4, TMC5, AK1, LTF, RBM34, CRCT1, PLBD1, FOXG1, TSPAN3, MMP7, WDR7, HBEGF, IER3, RGS4, CEACAM6, LGALS4, SERPINB1, MICAL2, CD19, F2RL1,
TSPO, NPIPB3, HMGCS1, ITGAM, EIF3F, METRN, AKR1B10, KDM5A, CRYAB, STC2, KCTD12, DIPK1A, BAMBI, XIC, ALDH3B1, COL9A2, SPINK1, BIK, ASNS, SCEL, CDK5RAP3, SERPINB5, SIRPA, FABP5, BMP2,
IFITM2, TFF2, CIAO3, PENK, SMCO4, MVP, OXA1L, SOX9, SERPINB8, UCHL1, DHRS3, TM4SF4, ASS1, SLC12A7, ALDH1A1, PI3, POU2AF1, MET, MZB1, TNFAIP2, TAF10, RNF167, IFI27, DNAJC7, DEFB1,
PLAUR, RCAN1, IL1A, HAS1, ATP9A, POLR2D, F5, KLRK1, STK39, KDELR3, CYBB, CA12, RRBP1, MMP10, MUC4, CDK14, TPM2, CFDP1, SHB, MALL, PAPSS2, FRMD4B, RASGRP1, IPO7, DSG3,
KLK12, SLC12A2, KLK6, GALNT14, E2F2, S100A9, CLEC11A, SLAMF7, MKRN1, AZU1, COPG1, TNFAIP8, CD9, SIRT3, TNFAIP3, RHCG, SRD5A1, PNMA2, BMERB1, BGN, KLF2, DDAH1, LAMC2, SLC2A6, RELB,
AQP9, ENC1, OPTN, MAL, DNTT, SPRR2B, CD55, FMO2, MID1IP1, IGFBP2, APOL2, CNTN1, NUDT9, BIN1, TALDO1, DLST, HSPA1A, SPRR3, COG7, CLIP2, TNIP1, CYP1B1, SMAD3, TRIM16, SLC18A1,
MISP, NADSYN1, MEG3, ATF4, NCF1C, IGF2BP2, ARFIP2, ABHD4, CD38, KRT17, BLVRB, BPI, EFNA1, AP2B1, BMAL2, TNFSF10, SERPINB6, MYB, RTP4, NRBF2, FUT8, MAFB, ITGBL1, TARP, LTBP2,
GSDME, DEFA4, RABAC1, RAB11FIP1, PDE4DIP, DEFB4A, WNT2, GPX1, SLC38A7, CEACAM8, CALB1, NFKBIA, G0S2, DNMBP, HIP1R, CEACAM5, TPP1, PLLP, NARS1, CSRP2, CAPN3, C14orf132, PALLD, PTPRCAP, BTK

Set: DCAKD
dephospho-CoA kinase domain containing.  (NCBI Entrez Gene Database, 79877)
Link: https://ncbi.nlm.nih.gov/gene/79877
